Gene set: Berbamine (dihydrochloride)_SHP-77
Species: Homo sapiens
Database: Harmonizome dataset Tahoe Therapeutics Tahoe 100M Perturbation Atlas
Description: Berbamine (dihydrochloride) perturbation in SHP-77 cell line (Tahoe Therapeutics)
Set type: drug perturbation
Association: gene-drug perturbation associations by differential expression of gene following drug perturbation
Measurement: gene expression by RNA-seq

Increased expression (100):
- VGF (VGF nerve growth factor inducible)
- HSP90AB1 (heat shock protein 90 alpha family class B member 1)
- NDRG1 (N-myc downstream regulated 1)
- GBE1 (1,4-alpha-glucan branching enzyme 1)
- PLOD2 (procollagen-lysine,2-oxoglutarate 5-dioxygenase 2)
- NALF1 (NALCN channel auxiliary factor 1)
- CHD7 (chromodomain helicase DNA binding protein 7)
- GRB10 (growth factor receptor bound protein 10)
- CAMK1D (calcium/calmodulin dependent protein kinase ID)
- HNRNPU (heterogeneous nuclear ribonucleoprotein U)
- EGLN3 (egl-9 family hypoxia inducible factor 3)
- CENPF (centromere protein F)
- DTNA (dystrobrevin alpha)
- UBR5 (ubiquitin protein ligase E3 component n-recognin 5)
- HNRNPA2B1 (heterogeneous nuclear ribonucleoprotein A2/B1)
- ADARB2 (adenosine deaminase RNA specific B2 (inactive))
- HMGB3 (high mobility group box 3)
- IGFBP5 (insulin like growth factor binding protein 5)
- CTNNA1 (catenin alpha 1)
- PSD3 (pleckstrin and Sec7 domain containing 3)
- XPO1 (exportin 1)
- MSI2 (musashi RNA binding protein 2)
- CA8 (carbonic anhydrase 8 (inactive))
- SLC5A3 (solute carrier family 5 member 3)
- PCCA (propionyl-CoA carboxylase subunit alpha)
- CHGB (chromogranin B)
- KDM3A (lysine demethylase 3A)
- AFF1 (ALF transcription elongation factor 1)
- DGKD (diacylglycerol kinase delta)
- MBNL2 (muscleblind like splicing regulator 2)
- EGLN1 (egl-9 family hypoxia inducible factor 1)
- CADM1 (cell adhesion molecule 1)
- ZNF292 (zinc finger protein 292)
- ERO1A (endoplasmic reticulum oxidoreductase 1 alpha)
- ERRFI1 (ERBB receptor feedback inhibitor 1)
- GPC6 (glypican 6)
- G2E3 (G2/M-phase specific E3 ubiquitin protein ligase)
- TRIO (trio Rho guanine nucleotide exchange factor)
- NUP58 (nucleoporin 58)
- SINHCAF (SIN3-HDAC complex associated factor)
- MYEF2 (myelin expression factor 2)
- MYH9 (myosin heavy chain 9)
- NBAS (NBAS subunit of NRZ tethering complex)
- ESRRG (estrogen related receptor gamma)
- RORA (RAR related orphan receptor A)
- RNASE12 (ribonuclease A family member 12 (inactive))
- FKBP9 (FKBP prolyl isomerase 9)
- EYA2 (EYA transcriptional coactivator and phosphatase 2)
- RPL3 (ribosomal protein L3)
- TPD52 (tumor protein D52)
- PTK2 (protein tyrosine kinase 2)
- MED13L (mediator complex subunit 13L)
- IGF2BP3 (insulin like growth factor 2 mRNA binding protein 3)
- PTPRN2 (protein tyrosine phosphatase receptor type N2)
- AUTS2 (activator of transcription and developmental regulator AUTS2)
- DENND1A (DENN domain containing 1A)
- NUMA1 (nuclear mitotic apparatus protein 1)
- WDR45B (WD repeat domain 45B)
- ARB2A (ARB2 cotranscriptional regulator A)
- ADGRL3 (adhesion G protein-coupled receptor L3)
- LIFR (LIF receptor subunit alpha)
- NFIA (nuclear factor I A)
- FAM13A (family with sequence similarity 13 member A)
- STRN3 (striatin 3)
- DYRK1A (dual specificity tyrosine phosphorylation regulated kinase 1A)
- PHF21A (PHD finger protein 21A)
- PIAS2 (protein inhibitor of activated STAT 2)
- CCNY (cyclin Y)
- PEG10 (paternally expressed 10)
- BCL2 (BCL2 apoptosis regulator)
- TSPYL2 (TSPY like 2)
- VEGFA (vascular endothelial growth factor A)
- TOP2B (DNA topoisomerase II beta)
- PCBP3 (poly(rC) binding protein 3)
- TOP2A (DNA topoisomerase II alpha)
- TENM1 (teneurin transmembrane protein 1)
- SPTBN1 (spectrin beta, non-erythrocytic 1)
- YEATS2 (YEATS domain containing 2)
- P4HA1 (prolyl 4-hydroxylase subunit alpha 1)
- TNKS (tankyrase)
- ITPR2 (inositol 1,4,5-trisphosphate receptor type 2)
- PDE10A (phosphodiesterase 10A)
- HNRNPA3 (heterogeneous nuclear ribonucleoprotein A3)
- LSAMP (limbic system associated membrane protein)
- PLEKHA1 (pleckstrin homology domain containing A1)
- GPCPD1 (glycerophosphocholine phosphodiesterase 1)
- PTPN12 (protein tyrosine phosphatase non-receptor type 12)
- LMNB1 (lamin B1)
- NELL1 (neural EGFL like 1)
- NUF2 (NUF2 component of NDC80 kinetochore complex)
- GRAMD4 (GRAM domain containing 4)
- AKT3 (AKT serine/threonine kinase 3)
- IQSEC1 (IQ motif and Sec7 domain ArfGEF 1)
- TBL1XR1 (TBL1X/Y related 1)
- CCNL1 (cyclin L1)
- ATP2B1 (ATPase plasma membrane Ca2+ transporting 1)
- ANP32E (acidic nuclear phosphoprotein 32 family member E)
- RAD21 (RAD21 cohesin complex component)
- SYNE2 (spectrin repeat containing nuclear envelope protein 2)
- CHD1L (chromodomain helicase DNA binding protein 1 like)

Decreased expression (100):
- PTMA (prothymosin alpha)
- GAPDH (glyceraldehyde-3-phosphate dehydrogenase)
- FTL (ferritin light chain)
- RPL37A (ribosomal protein L37a)
- RPL26 (ribosomal protein L26)
- RPS6 (ribosomal protein S6)
- CALCA (calcitonin related polypeptide alpha)
- RPS3 (ribosomal protein S3)
- RPS8 (ribosomal protein S8)
- ACTG1 (actin gamma 1)
- RPL37 (ribosomal protein L37)
- SNAP25 (synaptosome associated protein 25)
- RPLP1 (ribosomal protein lateral stalk subunit P1)
- RPS21 (ribosomal protein S21)
- MT2A (metallothionein 2A)
- RPS27 (ribosomal protein S27)
- RPL31 (ribosomal protein L31)
- ATP5F1E (ATP synthase F1 subunit epsilon)
- TPT1 (tumor protein, translationally-controlled 1)
- EGR1 (early growth response 1)
- RPS16 (ribosomal protein S16)
- RPS25 (ribosomal protein S25)
- FNDC3A (fibronectin type III domain containing 3A)
- RPS29 (ribosomal protein S29)
- INHBA (inhibin subunit beta A)
- ISG15 (ISG15 ubiquitin like modifier)
- RPL8 (ribosomal protein L8)
- RPL23 (ribosomal protein L23)
- RPS19 (ribosomal protein S19)
- RPS27A (ribosomal protein S27a)
- PTCHD4 (patched domain containing 4)
- TMSB10 (thymosin beta 10)
- RPL35 (ribosomal protein L35)
- GRIK1 (glutamate ionotropic receptor kainate type subunit 1)
- STC1 (stanniocalcin 1)
- RPL38 (ribosomal protein L38)
- RPL36 (ribosomal protein L36)
- RPS17 (ribosomal protein S17)
- RPS12 (ribosomal protein S12)
- RPL11 (ribosomal protein L11)
- RACK1 (receptor for activated C kinase 1)
- RPS23 (ribosomal protein S23)
- HSP90B1 (heat shock protein 90 beta family member 1)
- RPL30 (ribosomal protein L30)
- RPL19 (ribosomal protein L19)
- STXBP5 (syntaxin binding protein 5)
- RPL35A (ribosomal protein L35a)
- RPL34 (ribosomal protein L34)
- UQCRB (ubiquinol-cytochrome c reductase binding protein)
- RPL5 (ribosomal protein L5)
- RPS5 (ribosomal protein S5)
- NR3C1 (nuclear receptor subfamily 3 group C member 1)
- RPL36AL (ribosomal protein L36a like)
- EIF1 (eukaryotic translation initiation factor 1)
- RPL7 (ribosomal protein L7)
- RPL12 (ribosomal protein L12)
- RPL7A (ribosomal protein L7a)
- EIF5B (eukaryotic translation initiation factor 5B)
- PABPC1 (poly(A) binding protein cytoplasmic 1)
- TOX (thymocyte selection associated high mobility group box)
- RABGEF1 (RAB guanine nucleotide exchange factor 1)
- RPL36A (ribosomal protein L36a)
- RPL28 (ribosomal protein L28)
- RPL32 (ribosomal protein L32)
- SIK2 (salt inducible kinase 2)
- RPLP0 (ribosomal protein lateral stalk subunit P0)
- CHGA (chromogranin A)
- HSP90AA1 (heat shock protein 90 alpha family class A member 1)
- COX4I1 (cytochrome c oxidase subunit 4I1)
- IFI6 (interferon alpha inducible protein 6)
- SCG2 (secretogranin II)
- IGFBP2 (insulin like growth factor binding protein 2)
- SSR2 (signal sequence receptor subunit 2)
- RPL27 (ribosomal protein L27)
- RPS15 (ribosomal protein S15)
- RPS24 (ribosomal protein S24)
- CHCHD2 (coiled-coil-helix-coiled-coil-helix domain containing 2)
- UBA52 (ubiquitin A-52 residue ribosomal protein fusion product 1)
- PPIB (peptidylprolyl isomerase B)
- RPLP2 (ribosomal protein lateral stalk subunit P2)
- MYCBP2 (MYC binding protein 2)
- PDE4D (phosphodiesterase 4D)
- COXFA4 (cytochrome c oxidase associated subunit FA4)
- RPS13 (ribosomal protein S13)
- FTH1 (ferritin heavy chain 1)
- THSD7A (thrombospondin type 1 domain containing 7A)
- RPS11 (ribosomal protein S11)
- FAF1 (Fas associated factor 1)
- RPS14 (ribosomal protein S14)
- NRG1 (neuregulin 1)
- GNAS (GNAS complex locus)
- COX6C (cytochrome c oxidase subunit 6C)
- GNL3L (G protein nucleolar 3 like)
- KPNB1 (karyopherin subunit beta 1)
- FUS (FUS DNA/RNA binding protein)
- RPL18 (ribosomal protein L18)
- B2M (beta-2-microglobulin)
- COX6A1 (cytochrome c oxidase subunit 6A1)
- WSB1 (WD repeat and SOCS box containing 1)
- BPTF (bromodomain PHD finger transcription factor)
